Gene list: CPC013 SKB 24H-s1022-10.0
Species: Homo sapiens
Database: Enrichr library LINCS L1000 Chem Pert
Set type: genes differentially expressed after treatment with a drug or compound
Resource: https://clue.io/

Up-regulated or higher (41):
CDC40, PTPN12, ADRA2B, CAST, IDH2, ARL4D, CHML, CAPG, LRPAP1, ITGB1BP1, OGFRL1, ZNF287, HMGA2, ATF7IP, GRM1, NUDT21, KRT84, KLF3-AS1, ADRA2A, CASP6, HAVCR1, TNFRSF25, GMFB, NPHP4, CREB1,
AK2, CACNB2, IER3, CCHCR1, GABBR2, ASPN, NOSIP, HLA-F-AS1, EIF4E, IL21R, AKT1, IGFBP1, DHRS12, LMF2, MPC2, DOCK9

Down-regulated or lower (60):
- TIMM17B (translocase of inner mitochondrial membrane 17B)
- NUDT7 (nudix hydrolase 7)
- ZNHIT2 (zinc finger HIT-type containing 2)
- SNCA (synuclein alpha)
- SLC38A7 (solute carrier family 38 member 7)
- POU2F1 (POU class 2 homeobox 1)
- DLEC1 (DLEC1 cilia and flagella associated protein)
- ZSCAN16 (zinc finger and SCAN domain containing 16)
- IKBKE (inhibitor of nuclear factor kappa B kinase subunit epsilon)
- ITCH (itchy E3 ubiquitin protein ligase)
- RFX1 (regulatory factor X1)
- GHR (growth hormone receptor)
- ATP8B2 (ATPase phospholipid transporting 8B2)
- SRGN (serglycin)
- SMYD3 (SET and MYND domain containing 3)
- ASAH1 (N-acylsphingosine amidohydrolase 1)
- IL17RC (interleukin 17 receptor C)
- SIKE1 (suppressor of IKBKE 1)
- ZNF839 (zinc finger protein 839)
- ERC2 (ELKS/RAB6-interacting/CAST family member 2)
- PLXNA1 (plexin A1)
- ZYX (zyxin)
- DPF2 (double PHD fingers 2)
- ZNHIT1 (zinc finger HIT-type containing 1)
- POLR3F (RNA polymerase III subunit F)
- BNIP3 (BCL2 interacting protein 3)
- DNMT1 (DNA methyltransferase 1)
- C6orf62 (chromosome 6 open reading frame 62)
- ZZEF1 (zinc finger ZZ-type and EF-hand domain containing 1)
- BDH2 (3-hydroxybutyrate dehydrogenase 2)
- ZNF783 (zinc finger protein 783)
- ADH5 (alcohol dehydrogenase 5 (class III), chi polypeptide)
- SLC22A1 (solute carrier family 22 member 1)
- SLC29A1 (solute carrier family 29 member 1 (Augustine blood group))
- PLSCR2 (phospholipid scramblase 2)
- SSTR3 (somatostatin receptor 3)
- SPPL2B (signal peptide peptidase like 2B)
- ZNF79 (zinc finger protein 79)
- RPL18 (ribosomal protein L18)
- ABCA4 (ATP binding cassette subfamily A member 4)
- ABCD3 (ATP binding cassette subfamily D member 3)
- ZRSR2 (zinc finger CCCH-type, RNA binding motif and serine/arginine rich 2)
- ZSCAN12 (zinc finger and SCAN domain containing 12)
- HNRNPH2 (heterogeneous nuclear ribonucleoprotein H2)
- KRT31 (keratin 31)
- SLC3A2 (solute carrier family 3 member 2)
- TP53BP2 (tumor protein p53 binding protein 2)
- ZNHIT6 (zinc finger HIT-type containing 6)
- RFPL2 (ret finger protein like 2)
- HNF4A (hepatocyte nuclear factor 4 alpha)
- SLC38A6 (solute carrier family 38 member 6)
- RNASEH2A (ribonuclease H2 subunit A)
- H3C11 (H3 clustered histone 11)
- CDK16 (cyclin dependent kinase 16)
- PRKACA (protein kinase cAMP-activated catalytic subunit alpha)
- MSH6 (mutS homolog 6)
- PLXDC1 (plexin domain containing 1)
- SLC30A10 (solute carrier family 30 member 10)
- ZPBP (zona pellucida binding protein)
- ZP2 (zona pellucida glycoprotein 2)
